Organism: Homo sapiens
Source: Harmonizome dataset LINCS L1000 CMAP Signatures of Differentially Expressed Genes for Small Molecules
Set type: small molecule perturbation
Association: gene-small molecule associations by differential expression of gene following small molecule perturbation
Measurement: gene expression by L1000 assay

Increased expression (25):
- 1060P11.3
- ACKR3 (atypical chemokine receptor 3)
- AREG (amphiregulin)
- CD47 (CD47 molecule)
- CD55 (CD55 molecule (Cromer blood group))
- CLDN3 (claudin 3)
- CXCL2 (C-X-C motif chemokine ligand 2)
- DSP (desmoplakin)
- DUSP4 (dual specificity phosphatase 4)
- ITM2A (integral membrane protein 2A)
- JAG1 (jagged canonical Notch ligand 1)
- LAMB3 (laminin subunit beta 3)
- LDOC1 (LDOC1 regulator of NFKB signaling)
- LRP4 (LDL receptor related protein 4)
- MET (MET proto-oncogene, receptor tyrosine kinase)
- NFIB (nuclear factor I B)
- PCCB (propionyl-CoA carboxylase subunit beta)
- PDGFA (platelet derived growth factor subunit A)
- SERPINB1 (serpin family B member 1)
- SIK1 (salt inducible kinase 1)
- SOX4 (SRY-box transcription factor 4)
- SPARC (secreted protein acidic and cysteine rich)
- SRGN (serglycin)
- TNFRSF1A (TNF receptor superfamily member 1A)
- TSPAN13 (tetraspanin 13)

Decreased expression (18):
ATF5, CAST, ETS1, FBLN1, GRB14, HOXA5, HOXB2, HSPA2, IGHM, IKZF1, KRT23, MTSS1, NUSAP1, PBX3, SERPINF1, TGM2, TOP2A, TUBB6

Gene list: BRD-A16820783_-666_HCC515_6.0_h_10.0_um
